# Ancestral Perinatal Obesogen Thrifty GSE105051 1

Organism: Mus musculus
Source: Enrichr library RNAseq Automatic GEO Signatures Mouse
Set type: genes differentially expressed between conditions of a GEO RNA-seq study

Up-regulated or higher (250):
4833439L19Rik, A530016L24Rik, Aatk, Acbd4, Acta1, Adap1, Adtrp, AI464131, Ak3, Alb, Ankrd39, Ankrd40, Anxa6, Ap5s1, Apoa2, Apob, Arhgef37, Atpaf2, AW551984, B2m, Bhmt, Blcap, Bmp3, C1qtnf1, Cables1,
Capn1, Carhsp1, Castor1, Cavin3, Ccn5, Ccr3, Cd248, Cdk16, Cdsn, Cercam, Ces1c, Cfb, Cib2, Cmklr1, Col15a1, Col5a1, Col5a3, Col6a1, Col6a2, Commd9, Comt, Cox7a1, Cpne2, Crtac1, Cryab,
Csprs, Cyp3a11, D430019H16Rik, D430041D05Rik, Dgat2, Dglucy, Dhrs3, Dipk1b, Dmpk, Dmtn, Dnd1, Gpt, Duox1, Duoxa1, Dusp9, Ehd2, Elmod3, Epb41l1, Epdr1, Epn2, Fads3, Fah, Fam131b, Fam20c, Fam53b,
Fbxo27, Fgb, Fgf13, Fgfrl1, Flot1, Fsd2, G6pdx, Gabrr2, Gapdh, Gc, Gdpd5, Gfra2, Gid4, Glcci1, Glipr2, Gm10642, GM10720, GM10722, Gm15519, GM17535, Gm20458, Gm28437, Gm31663, GM42742, Gm5627,
Gpc1, Gpd1, Grap, Hcfc1r1, Hfe, Hip1, Hpd, Hspa12a, Hspb7, Htra3, Idh2, Ifi27, Igfals, Il17rc, Irak2, Irs3, Itga11, Itgb5, Kcne5, Kcnj14, Kcnq4, Kcnq5, Klhdc7a, Large1, Lep,
Lgals12, Lgals3, Lilra6, Sap25, Map1lc3a, Map2k2, Mfge8, Mgl2, Mogat2, Mpnd, Mrps6, Mt1, Mthfr, Mug1, Mup10, Mup11, Mup14, Mup16, Mup17, Mup19, Mup20, Mup3, Mup7, Myl4, Myom3,
Ncan, Ndrg2, Nid1, Nkain1, Nnat, Nol3, Npepl1, Nudt13, Nup93, Paqr4, Parva, Pcsk6, Pef1, Phlda3, Phldb1, Pink1, Pkm, Pnp2, Pnpla3, Podxl2, Ppp1r3c, Prdx6, Prelp, Prkaca, Prkag3,
Prkca, Prss12, Prss36, Prxl2b, Ptger3, Rap1gap2, Romo1, RP23-220F20.2, Rtn2, Sack1a, Sack1d, Sdk1, Selenoo, Selenow, Serpina1c, Serpina1e, Serpina3n, Sfrp5, Slc22a4, Slc25a10, Mup1, Slc25a19, Slc2a4, Slc49a4, Slc7a10, Slc8b1,
Smad6, Snta1, Sorbs1, Sp110-ps1, Sparc, Spsb1, Srebf1, Srpx2, Stab2, Stat5a, Stc2, Stim1, Sult1a1, Synpo2, Syp, Syt3, Tgtp2, Timp4, Tle5, Tln2, Tmcc2, Tmem179, Tmem182, Tmem43, Tmem45b,
Tph2, Tpi1, Trarg1, Trim16, Trp53inp2, Trpv1, Tslp, Tspan15, Tspan17, Ttc7b, Ttll2, Tuba1a, Tuba1b, Tubg1, Tysnd1, Ubtd1, Ucp3, Vac14, Vhl, Vim, Wdr45, Wfdc21, Wscd2, Zfp423

Down-regulated or lower (250):
2010106E10Rik, AC139131.1, Acot3, Acsbg1, Adam11, Adamts20, Adamts8, Adgrg2, Alox12, Angpt4, Ankrd6, Ankrd65, Aoc1, Apba2, B9d1, BC021767, BC051019, Birc2, Bmx, Brca1, C1qtnf7, C7, Hpca, Cacna1h, Calml4,
Camk2n1, Catip, Catsper2, Ccdc13, Ccdc170, Ccdc24, Ccdc78, Ccl21a, CCL21C, Ccl28, Ccn4, Ccnd1, Cd200l1, Cda, Cdc14a, Cdc40, Cdk5r1, Celsr1, Cfap300, Cfap43, Cfap45, Cfap46, Cfap74, Cfap97d2, Cfh,
Cgref1, Chad, Cimip2b, Ckb, Cldn10, Clec4d, Clic6, Cndp1, Cnn1, Col4a3, Col4a4, Col8a2, Corin, Cp, Cpxm2, Crem, Crocc2, Cx3cl1, Cyp1b1, Cyp2d9, Cytip, D630003M21Rik, Ddc, Dgkg, Dkk3,
Dnah1, Dnah10, Dnah2, Dnah7b, Dnai2, Dnai4, Dnaja4, Drc3, Dtx1, Dynlt4, Dzank1, Dzip1l, Efhb, Efhc1, Elmod1, Enkur, Enpp6, Epyc, Etfbkmt, Faah, Fam161a, Fam47e, Fbxl13, Fbxo44, Fermt1,
Fgr, Fhad1, Fhdc1, Filip1l, Fndc3a, Fndc7, Fzd6, Gja1, Glt28d2, Gm10177, Gm10288, Gm12751, Gm13237, Gm15542, Gm18537, Gm20518, GM28285, Gm45140, Gm8797, Gpr18, Gpr65, Gpr88, Gprasp1, Grem1, Grem2,
Gria3, Gstm5, H3f3c, Haao, Hnf1a, Hnf4a, Hnrnpd, Hoxb9, Hsp90aa1, Hsp90b1, Hsph1, Hunk, Id4, Ighg2c, Ighv1-53, Ighv1-72, Ighv1-9, Igkc, Igkv4-68, Iglc3, Itga8, Jchain, Kcnip3, Kcnt2, Kctd14,
Kctd6, Khk, Klhl4, Lcn2, Ldlr, Lef1, Lmod1, Lrrc36, Map1b, Map3k19, Mdk, Mmd2, Mmrn1, Mrpl35, Myh11, Myocd, Mzb1, Ngef, Nifk, Nlrp6, Nr2f1, Nr2f2, Nrk, Nucleolin, Olfml3,
Or5m3b, Pappa, Pard6g, Pcp4l1, Pde4c, Pde5a, Pdgfrl, Pgcka1, Phldb2, Pi15, Plcxd3, Plxnb1, Ppm1k, Ppp1r2, Prg4, Prox1, Rab15, Ralgps2, Rap1gap, Rarres1, Rassf9, Rbfox3, Rdh16, Reln, Rex2,
Rnf17, Rundc3b, Sall1, Scn3a, Scube1, Scube3, Sec14l4, Sema3d, Sfrp1, Sgsm1, Slc16a6, Slc25a15, Slc25a18, Slc27a2, Slc2a1, Slc6a17, Sorcs2, Sox9, Spag8, Spef1l, Spin1, Spon1, Stk32c, Stk36, Tab3,
Tbc1d15, Tbc1d30, Tbx2, Tc2n, Tcf7, Tfpi, Thg1l, Tmem25, Tmem265, Tmem47, Tmx4, Tnfaip6, Tnfaip8, Tnnt1, Trim37, Trp53inp1, Tspan33, Ttc16, Ubxn10, Vwa2, Wipf3, Xpo1, Xylb, Zfp850, Zfp92

Study: GSE105051
